Organism: Homo sapiens
Source: KnockTF
Method: differential expression after knockdown or knockout of a transcription factor or cofactor; direction is not given

Most changed genes, in the source's order (500):
MYH14, CES1, CACNA1H, IFT27, PTPRG, KCNJ16, SAMD5, NRK, TRIB2, MAGEL2, WNK3, EBF3, PRKG2, CA4, PHGR1, CD81, MAP2, ADAM19, PTPRR, RANBP3L, DGKG, ADH1B, PTGIS, NPTX2, PRSS3,
SLC2A2, RERG, KMO, CNTN1, COL11A1, PRR15L, CRLF1, ANXA13, LEFTY2, FOSL1, PI3, MYO7B, HEPH, AKR1C2, XIRP2, UBASH3B, LHX2, COL16A1, SH3RF3, TFF2, FMN1, NAV3, TFF1, UTS2R, GCGR,
EPHB2, TSTD1, ESRP1, MYO18B, COL4A1, LRRK2, ACVRL1, AKR1B1, ZNF883, SYTL4, FER1L6, LCT, ACE2, FAM99A, AGR2, PRNP, AKR1C1, HMX3, SLC2A9, GNG11, KLHL30, SLC25A48, SLAMF1, SI, NQO1,
UBE2QL1, SMARCA2, AMOT, DNAH17, GYS2, NOX1, DLX2, MYH4, SLPI, INHBE, ENPP3, ZC4H2, GPC1, CADM2, MAML2, F2RL2, CHRNA2, MAP7D2, SSTR5, UGT3A1, KCNS3, SORCS2, SYCP2, MAP1B, AGPAT4,
S100A2, PADI2, PIGY, UNC13D, PSD2, AKR1B10, NTN1, S1PR1, FRMPD1, TIGIT, ADRB1, LBX2, JAKMIP3, MYL4, SPON1, HSD17B8, FCRLA, B3GALT4, ZNF860, APOBEC3B, SLC16A14, SEL1L3, PCDH7, CDH26, ADCYAP1,
IRF6, RIMKLA, GJB7, SYNC, PCDH20, PTGS1, UCN3, PPP1R1A, SLC25A12, SNAI2, MXRA8, CPNE7, SCML4, TINAG, EPDR1, STMN3, IL18, INHBB, EPN3, ATAT1, RAB38, GUCY2C, EPHA6, ASB15, TNN,
L1CAM, NAALADL2, MPZ, ANKRD33B, CLMB, RASSF2, SUSD5, CYP1B1, PLA2G4A, HAPLN4, REG4, UGT1A9, CCR3, ITGB3, ZEB2, TXNIP, ITIH4, SPINK13, PRKG1, DOC2GP, CILP2, FAM99B, RIMKLB, SNCAIP, ANKRD24,
DLX1, VSIG1, DPY19L2, SLC7A9, DNAH11, DNAJA4, CPEB1, FOLH1, CCNO, C8B, PFKFB1, AFM, HKDC1, PCYT1B, LYPD6B, HS3ST1, CKMT1A, ITIH5, OR2B6, SPINK4, LIF, GRID2, OVOL1, AKR1B15, PDX1,
MUC6, TRIM29, SLC37A2, NID2, IL31RA, RAI2, CD247, DOCK3, TMEM92, SYN2, SGIP1, CRIP3, TUBB8, SLC9A2, LINGO1, PNMA2, FUT2, CDKN1C, HP, ZNF462, UGT1A3, OTC, GAP43, ADH4, BMP8B,
CFAP263, MMP24, ARPP21, PPP1R3A, ABCC9, TXLNB, FCGR2B, FMO1, PDGFD, HPR, CDCP1, SLC39A4, HTR2C, ESAM, LYPD1, VDR, ALPK2, PDZK1IP1, GSTA1, ABCG5, TIMP1, MATN3, TMC4, ADCY5, TFF3,
FREM1, FSTL1, GRHL2, GAL3ST4, SLC22A2, NAT8B, HK1, GABRR3, CYP26A1, ACE, FGF22, KIAA0040, FOXN4, DNAH5, TRAM1L1, FOXG1, PARM1, GALNT6, ALDOB, CYP2C19, LHX6, MAB21L2, ISYNA1, MEOX2, CASC2,
CXCL10, SYT2, TP63, POM121L9P, ROBO2, LHX1, GREM1, CTBP2, CNFN, GUCY2D, ROPN1L, FAM131C, ITIH1, SLC30A10, PLAU, CHN1, ADAMTS16, TM4SF4, CA14, ABCG8, RNF144B, PIP5K1B, SNX32, EGF, DIO3OS,
KCNJ8, PKLR, GOLGA8IP, KIF26B, VNN3P, ARHGDIB, CYP2U1, ZIK1, CSGALNACT1, G6PC1, ARMCX2, C9orf152, RBM23, RAB6B, ZNF423, ADCY3, COL6A1, SPECC1, LEF1, ARG1, SFRP4, ACTA1, WNT9B, DUSP4, IGSF9,
TP73, SPATA31H1, UNC13C, GATM, GLI1, CRB2, RBP1, MAF, TFCP2L1, ATP10B, PRDM6, TTC9, DYNC2H1, SEBOX, PTPRS, PCP4L1, SLC1A7, OSBPL10, ARL14, IL1RN, PKD1L2, NFE2L3, FOXD1, C4B, LRRTM4,
ATP1A2, FAM153B, GPR63, JOSD2, CNKSR2, DDIT4, DPEP1, EDIL3, ACTN3, ATL1, PKP3, CD3D, S100A9, APOBEC3C, KCP, KCND2, CRB1, ASPA, ESRRB, MFSD2A, ITGB2, DNASE1L3, DENND1C, OLFML2A, CBLC,
TRPM2, PCOLCE, SNCG, MAN1C1, SPATA6, DLGAP3, NAGS, SNAP25, NFATC4, RBP7, SOCS3, EPO, OSBPL1A, FZD2, ENHO, CFHR4, DPYSL3, MMP21, EHF, LRRIQ1, MLLT3, ULK2, CPLX1, ANKRD1, ANXA8L1,
FHIP1A, TRIM31, GLIPR2, SEMA3C, NPNT, RBP2, TAL1, SVEP1, SHD, ZG16, MUC13, SLC10A4, FOXC1, EMP3, TIMP4, CAPN3, PRSS12, GAD1, IFI35, MAT1A, EGOT, A4GALT, SUCNR1, RNF150, OR56A3,
GRM2, ST6GALNAC3, KCNK13, LINC02901, MGC27382, NKX6-1, ITGA2B, TSPAN2, FPGT-TNNI3K, TFAP2A, SMC1B, LRRC2, SELPLG, SLC2A12, KEL, COL24A1, ANXA3, PIK3IP1, DCHS2, SLC13A2, NOTCH3, HSD17B2, MYEOV, ASB16, SLC4A5,
CRISPLD2, TAGLN, AGTR1, CREB5, TMEM54, CNTN4, BEX5, ENPP5, ZNF32, DMC1, AQP10, TFR2, SCML1, HOXD1, DPF3, VIPR1, KLK14, TRIM36, RNF152, PRDM13, SCAMP5, H3C3, ITGB8, SLC5A11, MYH15,
GFRA1, HCN4, TMPRSS6, ALDOC, CDC42EP5, BHLHE41, DGKE, MTMR7, DMKN, ELOVL7, PDK2, TMC6, MYC, KLF14, CRYBB3, MDH1B, KCND3, H3C2, TMTC2, KCNMA1, VWA5B2, ODAD1, C20orf202, AP3B2, ARL4C

Perturbed factor: SOX9 (DataSet_03_463)
